Set: 4-Octylphenol-450 mg/kg in Corn Oil-Rat-Liver-5d
Species: Rattus norvegicus
Database: Enrichr library DrugMatrix
Set type: genes differentially expressed in rat or human cells and tissues after a compound
Resource: https://ntp.niehs.nih.gov/drugmatrix/

Up-regulated or higher (309):
Grhpr, RGD1563521, RGD1564906, Stt3b, Mtarc2, Stap2, Naxe, Pmpca, Ppif, P2ry2, Furin, Itih4, Gdf15, Adh1c, Cdip1, Hp, Ap2m1, Itih3, Apoa1, Asgr1, Rarres2, Eif5, Gstt3, Plpp3, Haao,
Mgat4b, Zfand6, Psmc5, Tnfrsf9, Pgap2, Tmem176a, Fetub, Pcolce, Nob1, Cbs, Serpina11, Dsp, Ctsl, Macroh2a1, Ncln, Apoa5, Unc50, Ppp1cc, Atad3a, Mpst, Cpt1a, Rps6, Cops4, Sds, Eif4e2,
Eif2b4, Sumo3, A2m, Tst, Slc22a7, Ttc1, Clns1a, Jagn1, Gchfr, Ppp3ca, Spp2, Orm1, S100a9, Vps25, Eif4ebp1, Serpina3c, Jtb, Cyp2c6, Trappc6a, Macrod1, Itpa, Fcna, Upb1, Nherf1, Masp2,
Cyp7a1, Swi5, Acad8, Pum3, Igfbp2, Gda, Atp5po, Lamp1, Pnpla2, Pgam1, Papss2, Eif3g, Tmem97, Mrps24, Gfer, Srd5a1, Irak1, Pgls, Cops9, Cfl1, Fh, Bri3, Pyroxd2, Lcn2, Gstt1,
HSD3B, Pkp2, Rhog, Tprg1l, Dpp4, Nedd8, Stx5, Mrpl18, Tpt1, Gnmt, Cdo1, Tyrobp, Ldha, Hsd17b2, C13h1orf115, Srm, Glod5, Psmb10, Ddx24, Copz1, Nsun2, Bsg, Slc38a3, Slc25a10, Apcs,
Plbd2, Prxl2b, Txndc15, Serpind1, Dnpep, Gc, Sar1b, Etf1, C1qc, Cd63, Sgta, Sars1, Agt, Cox5a, Ndufa3, Tle5, Psmb7, Pc, Npc2, C9, Apoa2, Ntmt1, Stat3, Abcb11, Psmc2,
C1qb, Vdac2, Urah, Urod, Prodh2, Rpl12, Puf60, Sdc2, Rps19, Lman1, Mlycd, Stard10, Cdv3l1, Ahcy, Ndufb8, Ube2g2, Mat1a, Emc3, Cdipt, Pttg1ip, Psmc4, Cd74, Eif2s1, Clec4f, Cisd3,
Polg2, Tcp1, Slc26a8, Sdhb, Vim, Mrpl28, Sparc, Pigr, C1qbp, Acy1, Rps15, Cpn1, Mpnd, Ca5a, Gjb1, Atp2b1, Phb2, Ftcd, Dohh, Emc10, Atp1b1, C4bpb, Slc25a3, RGD1565157, Klf9,
Eef2, Pemt, Pdia5, Abcc6, Pccb, Psmd4, Serpina10, Trim28, Cox19, Alad, Cavin3, Cyp2a2, Tarbp2, Cuta, Tmem223, Alcam, Ndufs7, Lypla2, Use1, Fcgrt, Wdr12, Atp5mf, Pxmp4, Gstp1, Psme1,
Col4a1, Col18a1, Hrg, Pitpnb, Ccdc86, Gadd45gip1, LOC679725, Med25, Dcxr, Psmd3, Slc22a18, Apoe, Smad5, Psmc1, Vtn, Clu, Rpl6, Acads, Plcg1, Egfr, Rps10, Tob2, Hspa8, Plg, Atp13a1,
Dpys, Rack1, Wbp1l, Serpina3n, Glul, Derl1, Nipsnap1, Cd302, Prelid1, C4bpa, Hsd17b6, Azgp1, Snx5, Nlgn2, Mbl1, Nme2, Cideb, Atp5mc2, Jade1, Zeb1, Timm10, Xylb, C1qa, Aspg, Ephx2,
C3, Mbd3, Serping1, Sult1a1, Nr1i2, Ywhag, Tmed9, Luc7l2, Cnppd1, Fmo5, Mdh1, F10, F5, Pgap6, Pbld1, Pts, Dnajb9, Dpm2, Rps3a, RGD1561181, Akr1a1, Rnd2, Gsta2, Nubp1, Cp,
Dus1l, Khk, Clk4, Timm13, Arl2bp, Trappc5, Fam98a, Eif4a1, Hmg20b

Down-regulated or lower (291):
Aadac, Aadat, Acaa1b, Acaa2, Acadl, Acadm, Acat1, Acly, Acox1, Acsl1, Acsl3, Adhfe1, Adi1, Adora3, Adss2, Adtrp, Auh, Akap4, Akr1c14, Akr1d1, Akr7a3, Aldh3a2, Aldh6a1, Amfr, Ang,
Aox1, Apoc1, Arf4, Arhgef19, Asic3, Tat, Atf3, Atp5f1a, Atp5f1c, Atp5mc1, Atp5mc3, Atp5pb, Avpr1a, Baat, Bcap31, Bet1, Bkgd, Btg2, Bzw1, C18h18orf32, Ca3, Canx, Carhsp1, Ccdc47, Cd1d1,
Cdc50a, Cdh1, Cela1, Cept1, Ces1c, Chpt1, Ciao2a, Clpx, Cmbl, Cox7b, Cpa1, Cpeb4, Creg1, Creld2, Crem, Crot, Cstb, Cth, Ctsc, Ctsh, Cxcl12, Cyb5a, Cycs, Cyp1a2, Cyp2c11,
Cyp2c22, Cyp2e1, Cyp3a18, Cyp3a23-3a1, Cyp4f6, Cyp51, Ddc, Decr1, Dhtkd1, Dio1, Dnaja2, Dnase1l3, Dpyd, Dram2, Dstn, Dynlt3, Ebpl, Echs1, Eef1b2, Ehhadh, Ei24, Ephx1, Esd, Fabp1, Fabp7,
Fads1, Fth1, G0s2, G6pc1, Gadd45a, Gamt, Gbe1, Gch1, Gck, Gclc, Gclm, Gdi2, Gk, Glyatl2, Gnpnat1, Gstm1, Gsta3, Hadh, Hadhb, Hao2, Helz2, Hhex, Hibadh, Hmga2, Hmgcs1, Hprt1,
Hsbp1, Hsd17b10, Hsd17b12, Hspa5, Hspe1, Ibsp, Icam1, Idi1, Insig2, Kank1, Kcna2, Kynu, Lactb2, Lamp2, Lamtor2, Ldhal1, Lgals8, LOC120101643, LOC120102456, LOC302085, LOC685548, Lrp1, Lrpap1, Lyplal1, Mal2,
Man1a1, Manf, Marchf6, Mcee, Me1, Mgat3, Mgmt, Mgst1, Mif, Mpc1, Mrfap1, Mrpl32, Mrpl41, Mrpl53, Mrps30, Mrps35, Msmo1, Mtx2, Mvd, Napa, Nfe2l2, Nipsnap3a, Nit2, Nme1, Npm1,
Nptxr, Nrep, Nsdhl, Nudt7, Osbpl9, Osgin1, Otc, P4hb, Pcbp1, Pck1, Pdia3, Pdia4, Pecr, Perp, Pgk1, Pgrmc1, Pgrmc2, Pmvk, Pnrc1, Pon1, Pon2, Ppm1a, Ppp1r3c, Ppp4r3a, Prdx1,
Proc, Prph, Psma1, Psma4, Psma5, Psmb3, Psmb4, Pxmp2, Qprt, Rab5if, Ran, Rbis, Rdh16, Retsat, RGD1309362, Rida, Rnase4, Rnf5, Rpl10, Rpl29, Rpl32, Rps11, Rpsa, Sc5d, Sccpdh,
Scp2, Sdf2l1, Sdhd, Sec11a, Selenof, Selenop, Sephs2, Serp1, Serpina3m, Sert1, Shmt2, Sigmar1, Slc10a1, Slc19a2, Slc25a30, Slc27a2, Slc2a2, Slc38a2, Slc40a1, Slco1a1, Slpi, Smim14, Smpd1, Snw1, Snx3,
Spcs3, Srsf5, Ssr3, St3gal6, Stac3, Stmn1, Stmp1, Suclg1, Sult1e1, Sult2a1, Sypl1, Tacr1, Tceal8, Tent2, Tfrc, Tm4sf4, Tm9sf2, Tmed2, Tmem150a, Tmpo, Tmt1a, Tram1, Tsc22d1, Tsku, Tubb4b,
Txn1, Ube2b, Ubl3, Ubqln1, Ugdh, Ugp2, UGT1A6, Ugt2b15, Uqcrh, Uso1, Vegfa, Vmp1, Washc3, Wfdc2, Zfp36l1
